Organism: Homo sapiens
Source: Harmonizome dataset LINCS L1000 CMAP Signatures of Differentially Expressed Genes for Small Molecules
Set type: small molecule perturbation
Association: gene-small molecule associations by differential expression of gene following small molecule perturbation
Measurement: gene expression by L1000 assay

Increased expression (197):
STC2, NMRK1, MAFG, ENO2, S100A2, KRT6B, ELANE, BMP2, SPRR2B, INHBA, FTL, NFIL3, MAFF, ECPAS, SMOX, RB1CC1, CXCL8, KRT16, RRAGD, NRIP3, NPC1, HSPA1A, CLU, RIOK3, MICALL1,
CYB5R1, STC1, AKR1C1, FTH1, GAREM1, TGFA, LAMP1, KLF5, SQSTM1, EPAS1, CTTN, TMEM45A, HSPA5, PSAP, MIR22HG, IFRD1, CD44, AKR1C2, S100P, TUBB2A, MAP1B, NIBAN1, PERP, STX1A, AZU1,
CTSL, GPX2, DUSP4, ABHD4, GARS1, ABCB6, HOMER3, JAG1, IL1R2, IDS, POPDC3, ANXA1, SFN, SDC4, KEAP1, EMC3, TPP1, MAP1LC3B, MYO10, FXR1, LARP6, PHGDH, AHNAK2, FADS1, KCNK1,
SLC2A1, KRT17, ME1, UCHL1, STXBP1, PTN, TFE3, DNAJB9, BMP7, SLC2A3, CHAC1, GRB10, PLAUR, ATF3, VEGFA, SHC1, WDR45, ALDH3A1, RND3, CEBPA, LRP10, RRAGC, ETS2, DKK1, ELL2,
TRIB1, ETV5, PPP1R15A, SOX9, RETREG2, PKP1, AKR1B10, CHI3L1, UPP1, TXN, ABCA1, PLPP3, GADD45A, TMEM158, SERTAD2, MMP3, DNAJB2, TRIM29, SLC7A11, DSP, SAT1, FOXD1, RHOF, HTATIP2, GULP1,
PI3, DDIT3, AQP3, GFPT1, ISG20, ATP1B1, MMP12, SEL1L3, PHLDA1, DDIT4, WIPI1, S100A9, HSPA6, KDM3A, CEBPG, ACTN1, IGF2BP2, DUSP5, SIK1, SPRR3, COL6A2, SLC1A3, LGALS8, HBEGF, SARS1,
ASNS, EDEM1, DUSP1, IER5, COXFA4L2, P4HA2, TXNRD1, NDRG1, MLC1, BCAP31, BNIP3, 1060P11.3, WARS1, HGS, YARS1, SLC6A8, FOSL1, SLC3A2, KRT6A, ATP2B1, PDGFA, SPRY2, SLC7A8, RGCC, KLF4,
CBS, HMOX1, ARHGEF2, GCLM, NUPR1, PIR, IL6R, DNAJB1, COMP, GSTP1, FSCN1, DSG3, JMJD6, SERPINB5, SPRR1A, CYP1B1, ADM, DSC2, CDKN1A, LCN2, SHMT2, CAPN2

Decreased expression (247):
TACSTD2, HPGD, ZWINT, RAD54B, CENPF, DSCC1, PEG10, HMGB2, DNAJC12, SORL1, ASPM, KIF11, KIF2C, TPX2, H4C3, ABAT, CP, RAD51AP1, GINS2, SPC25, PRKAR2B, TBC1D9, KIF15, PLS1, HADH,
MGP, MCM4, SERPINA5, RACGAP1, TYMS, HJURP, LMNB1, SLC19A2, FBXO5, DPYD, CCNA2, PLK4, ASF1B, GRIA2, CENPA, RRM2, MAD2L1, NBN, TSPAN6, FASTKD3, VRK1, PXMP2, MCM6, TRIP13, CXCL12,
PRDX3, TFF3, DEPTOR, PAICS, CDCA3, CHEK2, PGRMC2, MELK, ESR1, MINDY1, C3, CD200, DHFR, EMP2, MARCKSL1, DTL, RFC3, NCAPH, MYB, NR2F1, PRSS23, MPC2, GGH, CSAD, PLAC8,
FAM13A, NEK2, EZH2, NCAPD3, IFITM3, FOXM1, XBP1, PCP4, NDUFB6, H2AX, TFPI2, HMMR, CKAP2, NRIP1, LUM, CDK1, TMEM14A, RRM1, DCPH1, PCLAF, PLAAT4, SUV39H1, PBX1, BIRC5, JCHAIN,
PIK3R1, SERPINF1, MCAM, DCK, POLR2L, SH3BGRL, GEMIN2, FAM234B, BCHE, PDHB, HMGB1, NUP210, ISOC1, GREB1, AURKB, CDC7, UBR7, RBPMS, CLMN, TUBB, GTSE1, RAP2C, ESPL1, KIF23, POLE2,
FEN1, TOP2A, CDC45, CYB5A, ADH1B, NR2F2, TMEM97, MEIS2, MCM3, CENPN, LGALS3BP, CDKN3, CEACAM1, SPDEF, TIMELESS, FLNB, MCM2, TACC3, LIG1, NCAPG, PLK1, NREP, CENPU, RPA3, GNAS,
C2CD5, SERPINA3, KPNA2, SMC2, PEX11A, CDC25A, ATAD2, KIF4A, UGT2B17, KIF20A, GATA3, PTTG1, SMC4, MUC16, NASP, KIF18B, GSTM3, MATN2, ELOVL6, SMARCE1, VCAN, DLGAP5, STMN1, SERPINA6, LAMB1,
ADCY1, WEE1, NCAPG2, PCNA, MYCBP, TK1, NEDD9, HOXC6, NUSAP1, TUSC3, LPAR6, PRIM1, MCM10, MXRA5, TFF1, NPY1R, MYH10, IFIT1, FBP1, HNMT, CFI, ITM2A, UGT2B15, TUBA1A, DUT,
IFITM2, UBE2C, SCNN1A, C7, MKI67, CDCA8, TMPO, CA12, FANCI, SERPINA1, AKAP7, SUB1, MANSC1, AGR2, PSIP1, CDKN2C, NDC80, KIFC1, HELLS, CCNB2, PCCB, MUC1, TSPAN13, ARHGDIB, CCNF,
IFITM1, NAT1, AHR, IFI44, WFDC2, E2F8, TROAP, THBS1, TNFSF10, ARL6IP5, TMSB15B, BUB1, IGFBP5, PBK, GINS1, NHERF1, PRC1, CKS2, SPON1, TCIM, NFIB, TTK

Gene list: BRD-A36275421_2-[(chloroacetyl)(3-chloro-4-methoxyphenyl)amino]-N-(2-phenylethyl)-2-thien-2-ylacetamide_MCF7_24.0_h_10.0_um
